Silenced gene: ZNF563
Species: Homo sapiens
Database: CM4AI KOLF21J CRISPRi Gene Perturbation Atlas, Harmonizome

Up-regulated genes (249):
ACKR1, ADAMTS10, ADAMTS2, ADRA1B, ADRB3, AGAP2, AIG1, ALDH3A1, ARGFX, ARHGAP36, ARID2, ARMC12, ART1, ASTN1, ATP5F1D, AVPR1A, AVPR1B, BCAR1, BHMT2, BIRC2, C17orf58, C1orf56, C1QL2, C4BPB, C6,
C9, CABP5, CACNG1, CAPN9, CAPSL, CATSPERH, CBLIF, CCDC27, CCDC7, CCL27, CD200R1, CDHR4, CDKN2A, CEACAM20, CFAP221, CFI, CGB2, CGB7, CLEC18B, COL20A1, COMP, CPA4, CRH, CRHR2, CRYBB3,
CRYGN, CSF1R, CSNK2A2IP, CST11, CYP3A43, DAND5, DEFB124, DEPP1, DGCR6, DIO3, DNHD1, DSPP, DYNLT4, EFCC1, EIF1B, ELF5, EMB, ENTREP1, EPHB1, ERCC2, ERFL, ERICH6B, ERVV-2, ERVW-1, EVI2A,
EXPH5, FAM167A, FAM229B, FAM240A, FAM25G, FBXW2, FGF13, FKTN, FNDC1, FOSB, FOXN4, FZD1, GABRP, GARIN1A, GDF9, GFAP, GGT5, GJA3, GJB3, GNG5B, GOLGA6L4, GOLGA8T, GPR3, GPR61, GPX5,
GRIA2, GYPB, GYS2, HAS1, HIC1, HIVEP1, HKDC1, HLX, HS3ST6, HSD17B10, HTR3C, ICAM2, IDI2, IFIT1B, IHO1, IL10RA, IRF3, KCND3, KCNK7, KLHDC1, KLRK1, KRT19, KRT20, KRT72, KRTAP5-7,
LCN1, LCN15, LGALS2, LGSN, LOC107986837, LOC124906010, LRRC15, LRRC3C, LRRC55, LTA4H, MAEL, MAGED4B, MAP1LC3C, MINDY4B, MLXIP, MORC2, MS4A7, MTTP, MYH8, MYMK, MYO7B, NDRG2, NDUFAB1, NMUR1, NOS2,
NPFFR1, NPIPA9, NRF1, OLIG3, OOSP1, OOSP3, OPALIN, OR3A3, OR52E5, OR9A4, ORC1, PAOX, PATE2, PCDHGB5, PCSK9, PDE6C, PDZD9, PEAK3, PEAR1, PERM1, PLA2G2C, PNPLA4, PRM1, PROK1, PRPH2,
PRSS21, PRSS27, PTGS1, RASSF10, RFPL2, RGCC, RGSL1, RIMBP3C, RTL4, RXFP1, SCRT2, SELL, SELPLG, SETX, SGPP2, SHCBP1L, SKA2, SLC15A5, SLC25A15, SLC28A1, SLC2A2, SLC30A2, SLC6A1, SLC6A2, SMTNL1,
SPANXB1, SPART, SPATA45, SPINK14, SPMAP2L, SRGN, STAB1, STAM, STAP1, STK4, SYNJ2BP, TAL2, TBPL2, TBXA2R, TEX38, TEX46, TEX55, TGM1, TLR4, TM4SF1, TMC3, TMEM119, TMEM125, TMEM156, TMEM176B,
TMEM41B, TMEM63A, TMPRSS12, TMPRSS15, TNKS2, TOPAZ1, TP73, TWNK, TXNDC8, UBAP1, UBTD2, UBXN10, UFL1, UGT2B4, UNC93A, UQCC2, VIPR1, VWA3B, WDFY1, WIPF3, XAF1, XBP1, ZMPSTE24, ZNF182
